ATF6 KO MOUSE GSE35651 CREEDSID GENE 2661 DOWN
Mus musculus (genes given as human orthologs), ChEA3 benchmark signatures

Content: genes that go down after a single transcription factor is knocked out, knocked down or overexpressed (GEO study)

Genes (182):
AANAT, ABCA12, ACACB, ACOT6, ACTL7A, ADAM18, ADAMTS18, ADAMTS4, ADAMTSL2, ADH4, AK4, ANKK1, AREG, ARG2, ARL14, ATF6, ATP1A4, AVPR1B, BHMT, BHMT2, CCDC162P, CCDC85A, CCK, CCKAR, CFAP61,
CHRDL2, CHRNA5, CLVS2, CNGA2, COL28A1, COLEC10, CRHR1, CRTAM, CST11, CXCL1, CXCL10, CXCL11, CXCL9, DDX43, DHRS9, DHTKD1, DIO2, DISP3, DMGDH, DMP1, DNAH17, DNAJC5G, DPP10, DRD2, DRD5,
EIF2B3, EPHA7, EPPIN, FABP1, FABP7, FADS6, FOXG1, FPR1, FTCD, GABRG2, GALNT13, GALR1, GAST, GATA4, GCSAM, GPR6, GREM1, GRIP2, GRM5, HKDC1, HMGCS2, HS3ST4, HTR1D, HTR2B, HTR5A,
HTR6, IDO1, IFNG, IL11, IL12B, IL6, ISL2, ISX, KCNIP1, KLHL40, KLK9, KRT6B, KRT71, KRT75, KRT9, KRTAP4-4, LCN9, LHFPL5, LOXHD1, LYPD3, LYPD6, LYZL6, MAGEB16, MAML3, MMP10,
MMP13, MMP3, MPDZ, MS4A5, MSC, MTNR1B, MYBPC3, MYBPH, MYF6, MYOM2, MYOT, MYT1L, NAGS, NANOS3, NEXN, NKX2-5, NLRP3, NOL4, NOS2, NTS, NTSR2, PADI6, PAX7, PDE11A, PLET1,
PPP1R36, PRAP1, PRKG2, PRR5L, PSCA, PSPN, RALYL, REG3G, RLN1, S100A9, SAXO1, SCGB2B2, SHH, SIX2, SLC10A1, SLC10A2, SLC13A1, SLC22A6, SLC38A4, SLC47A1, SLC51A, SPATA18, SPATC1, SPESP1, SPMAP2,
SPP1, SPTSSB, ST8SIA2, STRC, SYT6, TAS1R2, TAS1R3, TDO2, TEX12, TFF2, TIMD4, TMEM139, TMSB15A, TNF, TREX2, TRIM10, TRIM17, TTC21A, UBQLN3, UCN2, UGT2A1, UNC93A, USP50, VNN1, VSIG2,
VSTM2A, WFDC12, WFDC5, WNT5A, WSB1, XCL1, ZMAT4
